# sapropterin

Organism: Homo sapiens
Source: Harmonizome dataset LINCS L1000 CMAP Chemical Perturbation Consensus Signatures
Set type: small molecule perturbation
Association: gene-small molecule associations by differential expression of gene following small molecule perturbation
Measurement: gene expression by L1000 assay

Increased expression (3):
- CD40 (CD40 molecule)
- EPHB2 (EPH receptor B2)
- BMP4 (bone morphogenetic protein 4)

Decreased expression (2):
SNAP25 IFRD2
